Organism: Homo sapiens
Source: Enrichr library LINCS L1000 Chem Pert
Set type: genes differentially expressed after treatment with a drug or compound
Resource: https://clue.io/

Up-regulated or higher (164):
A2M ABHD4 ADH1B AKR1B1 AKR1C1 AKR1C2 ALCAM APOD AQP1 ARG2 ARL6IP5 ATP1B1 ATP2B1 ATP6V1A BLNK BNIP3L C1QB CAB39 CAVIN2 CCL18 CCNG2 CD163 CKM CLU CNOT4
COL4A5 COX7A1 CREB3L2 CRYAB CTSL CX3CL1 CXCL13 CYFIP2 DAB2 DAG1 DCN DDIT4 DEFB1 DES DKK1 DNAJB1 DNAJB4 ELF5 EMX2 ENO2 EPAS1 EPHA3 ERBB2 FBLN1 FGF13
FGL2 FHOD3 FOXO4 FXR1 GABARAPL1 GABRP GATA2 GDF15 GLRX GNB5 GNG11 GPNMB GRN GSN GSTM3 GULP1 GZMA HBD HBP1 HLA-E HMGCR HMGCS1 HMOX1 HOXA5 HSD17B11
HSPA1A HSPA6 HSPA8 HSPD1 HSPH1 HTR2B IGFBP3 ITGB5 ITIH5 KCTD12 KLHDC10 KLHL24 LCN2 LDHB LPIN2 LTF LYZ MAP1LC3B MARCHF8 MB MBOAT7 MFAP5 MGP MINPP1 MKRN1
MLLT11 MME MMP12 MMP7 MNDA MSMO1 MXI1 MYO6 NEDD4L NEFH NEU1 NPC2 NRP1 OSR2 P4HA2 PAGE4 PBXIP1 PDCD4 PERP PIK3R3 PINK1 PSAP RAB13 RAP1GAP RARRES1
RGS2 RHOB RIT1 RNASE1 RYBP S100A4 S100P SAT1 SC5D SCGB1A1 SCGB2A1 SCPEP1 SELENOP SGK1 SH3BP5 SHOC2 SKAP2 SLC6A14 SLIT2 SPTBN1 SRGN STC1 STOM SYT1 TBC1D8
TGFBR2 TGM2 TNNC1 TNNC2 TRAK2 TSC22D3 TTN TWSG1 TXNIP TXNRD1 VTCN1 WFDC2 WIPI1 YPEL5

Down-regulated or lower (115):
- CBS (cystathionine beta-synthase)
- POLR2E (RNA polymerase II, I and III subunit E)
- APRT (adenine phosphoribosyltransferase)
- LSM6 (LSM6 homolog, U6 small nuclear RNA and mRNA degradation associated)
- MYC (MYC proto-oncogene, bHLH transcription factor)
- SRSF7 (serine and arginine rich splicing factor 7)
- EGR3 (early growth response 3)
- SERPINE2 (serpin family E member 2)
- TNC (tenascin C)
- POP5 (POP5 ribonuclease P/MRP subunit)
- TFF3 (trefoil factor 3)
- AGT (angiotensinogen)
- EIF4EBP1 (eukaryotic translation initiation factor 4E binding protein 1)
- HAL (histidine ammonia-lyase)
- LRRC15 (leucine rich repeat containing 15)
- NOP56 (NOP56 ribonucleoprotein)
- LAGE3 (L antigen family member 3)
- PRIM1 (DNA primase subunit 1)
- NME1 (NME/NM23 nucleoside diphosphate kinase 1)
- AK4 (adenylate kinase 4)
- PXMP2 (peroxisomal membrane protein 2)
- NREP (neuronal regeneration related protein)
- TFF1 (trefoil factor 1)
- POLG2 (DNA polymerase gamma 2, accessory subunit)
- PAFAH1B3 (platelet activating factor acetylhydrolase 1b catalytic subunit 3)
- FABP1 (fatty acid binding protein 1)
- LIG1 (DNA ligase 1)
- COL11A1 (collagen type XI alpha 1 chain)
- PLP1 (proteolipid protein 1)
- TYRP1 (tyrosinase related protein 1)
- JCHAIN (joining chain of multimeric IgA and IgM)
- DCT (dopachrome tautomerase)
- TMEM223 (transmembrane protein 223)
- MRPL12 (mitochondrial ribosomal protein L12)
- DCTPP1 (dCTP pyrophosphatase 1)
- RPL10 (ribosomal protein L10)
- GJA1 (gap junction protein alpha 1)
- RHOBTB3 (Rho related BTB domain containing 3)
- SPON1 (spondin 1)
- EIF5 (eukaryotic translation initiation factor 5)
- NMU (neuromedin U)
- IFI44L (interferon induced protein 44 like)
- GART (phosphoribosylglycinamide formyltransferase, phosphoribosylglycinamide synthetase, phosphoribosylaminoimidazole synthetase)
- GFAP (glial fibrillary acidic protein)
- MCM4 (minichromosome maintenance complex component 4)
- FKBP11 (FKBP prolyl isomerase 11)
- TIPIN (TIMELESS interacting protein)
- PRSS2 (serine protease 2)
- ADISSP (adipose secreted signaling protein)
- FAH (fumarylacetoacetate hydrolase)
- CDCA4 (cell division cycle associated 4)
- MBP (myelin basic protein)
- GFRA1 (GDNF family receptor alpha 1)
- TSEN2 (tRNA splicing endonuclease subunit 2)
- NOL3 (nucleolar protein 3)
- CENPU (centromere protein U)
- ICAM3 (intercellular adhesion molecule 3)
- GINS1 (GINS complex subunit 1)
- FABP7 (fatty acid binding protein 7)
- MXRA5 (matrix remodeling associated 5)
- PRDX4 (peroxiredoxin 4)
- PPP1R14B (protein phosphatase 1 regulatory inhibitor subunit 14B)
- TRIM14 (tripartite motif containing 14)
- RFC2 (replication factor C subunit 2)
- PHLDA1 (pleckstrin homology like domain family A member 1)
- FUT4 (fucosyltransferase 4)
- POLE2 (DNA polymerase epsilon 2, accessory subunit)
- ADD3 (adducin 3)
- TMCO6 (transmembrane and coiled-coil domains 6)
- LAMP5 (lysosome associated membrane protein 5)
- TLCD3A (TLC domain containing 3A)
- TM4SF1 (transmembrane 4 L six family member 1)
- MCM3 (minichromosome maintenance complex component 3)
- OAS2 (2'-5'-oligoadenylate synthetase 2)
- NXT1 (nuclear transport factor 2 like export factor 1)
- IL1RAP (interleukin 1 receptor accessory protein)
- F12 (coagulation factor XII)
- PRSS23 (serine protease 23)
- SERPINB2 (serpin family B member 2)
- RXYLT1 (ribitol xylosyltransferase 1)
- STRA13
- ITM2A (integral membrane protein 2A)
- EIF3J (eukaryotic translation initiation factor 3 subunit J)
- LCMT2 (leucine carboxyl methyltransferase 2)
- PAICS (phosphoribosylaminoimidazole carboxylase and phosphoribosylaminoimidazolesuccinocarboxamide synthase)
- MCM6 (minichromosome maintenance complex component 6)
- FGFR3 (fibroblast growth factor receptor 3)
- NHERF1 (NHERF family PDZ scaffold protein 1)
- POLR1G (RNA polymerase I subunit G)
- PNP (purine nucleoside phosphorylase)
- RBP1 (retinol binding protein 1)
- DTL (denticleless E3 ubiquitin protein ligase adapter)
- GGH (gamma-glutamyl hydrolase)
- PDLIM1 (PDZ and LIM domain 1)
- AEBP1 (AE binding protein 1)
- SRM (spermidine synthase)
- SMAD1 (SMAD family member 1)
- FABP5 (fatty acid binding protein 5)
- INHBA (inhibin subunit beta A)
- PDSS1 (decaprenyl diphosphate synthase subunit 1)
- PDGFRA (platelet derived growth factor receptor alpha)
- GATM (glycine amidinotransferase)
- NRIP1 (nuclear receptor interacting protein 1)
- PYCR1 (pyrroline-5-carboxylate reductase 1)
- S100A7 (S100 calcium binding protein A7)
- RRS1 (regulator of ribosome synthesis 1)
- GINS2 (GINS complex subunit 2)
- CXCL14 (C-X-C motif chemokine ligand 14)
- PCNA (proliferating cell nuclear antigen)
- RUFY3 (RUN and FYVE domain containing 3)
- DPH2 (diphthamide biosynthesis 2)
- MT3 (metallothionein 3)
- GPM6A (glycoprotein M6A)
- ARHGDIA (Rho GDP dissociation inhibitor alpha)
- ISG15 (ISG15 ubiquitin like modifier)

Set: LJP009 MCF7 24H-tanespimycin-10
